# Genes Up-Regulated In Expression In Striatal Cells Of HdhQ109 HD Mice GSE42107

Organism: Homo sapiens
Source: Enrichr library HDSigDB Human 2021
Set type: gene signatures collected for Huntington's disease research
Resource: https://www.hdinhd.org/

Genes (833):
A1CF AAAS ABCA6 ABCC3 ABCF2 ABCF2-H2BK1 ABHD16A ABLIM3 ACAD10 ACYP2 ADAMTS2 ADAMTS4 ADCK5 ADD3 ADH7 ADRA2B AEBP2 AFMID AGBL2 AK2 AKR7A2 AKR7A3 AKR7L ALDH16A1 ALDH3A2
ALPK2 ANKRD22 ANKRD6 ANKRD9 ANKS1B ANTKMT AP1AR AP1G2 APBB1 APOL1 APOL2 APOL3 APOL4 APONP ARAP2 ARHGAP21 ARHGEF25 ARHGEF38 ASAP2 ASB5 ASB7 ATP11A ATP5MC2 AXDND1 AXL
B3GALNT2 BCL2 BCL6 BDKRB2 BFSP2 BICDL2 BMP1 BMX BPIFA2 BPIFB2 BPTF BRD4 BRDT BRI3 BRIP1 BRIX1 BRME1 BSG BTBD1 C1QC C1QTNF3 C1QTNF4 CAB39L CACNA1A CACNA1G
CACNG1 CALHM2 CALML5 CAMK1D CAMK2A CAPZA3 CARMIL1 CARS2 CASK CBX5 CC2D2A CCDC137 CCDC169 CCDC178 CCDC83 CCDC9 CCDC93 CCL17 CCM2 CD27 CD2BP2 CD6 CD79B CD8A CDC42BPA
CDC7 CDK19 CDK2 CDKL4 CDRT4 CEACAM19 CEACAM21 CECR2 CENPB CENPO CEP44 CEP68 CEP70 CERS6 CFI CHMP1B CHMP4B CHMP4BP1 CHRNA1 CHRNA2 CIAO2B CIMAP2 CKAP4 CLASP1 CLEC14A
CLEC7A CLIC4 CLINT1 CLK2 CNTRL CNTROB CPEB2 CPSF3 CRACR2A CRTC1 CRYBG3 CSF2 CSH1 CSH2 CSHL1 CSMD3 CSNK1G1 CTC1 CTIF CYB5B CYB5D2 CYP2C18 CYP2C19 CYP2C9 CYP2G1P
DACT1 DAG1 DAPP1 DARS2 DAZAP1 DCLRE1C DDB2 DDHD1 DDHD2 DDR2 DDX21 DDX3X DDX3Y DECR2 DEF8 DEFB106A DEFB106B DENND3 DENND5A DEPDC1 DHCR24 DHRS7 DHX8 DIO1 DMRTC2
DMWD DMXL1 DNAJA4 DNAJC25 DNAJC25-GNG10 DOC2B DOCK3 DOLPP1 DPP8 DRAP1 DSP DST DTNBP1 DYNLRB1 EDN3 EEA1 EEPD1 EFCAB14 EFCAB7 EFEMP2 EGFL7 EIF1AD EIF2B1 EIF4E EIF5B
ELOVL3 EMC2 ERAL1 EXOC8 EXOSC10 EXTL3 EYA2 FADD FAM149A FAM149B1 FAM199X FAM20A FAM241A FAM3C FANK1 FAP FAT3 FBH1 FBN1 FBXL13 FBXL5 FBXO3 FBXO41 FBXO47 FBXW4
FBXW7 FKBP14 FKBP9 FKRP FLT4 FMR1NB FOXJ3 FOXO1 FOXP1 FPGS FRYL FSCN3 FSTL1 FUCA2 FUT8 FXYD4 GAK GALNT1 GALNT10 GALNT13 GAPVD1 GAREM1 GATA4 GBF1 GBP1
GBP2 GBP3 GCSAM GDF5 GFY GH1 GH2 GID4 GJE1 GK5 GLDC GLDN GLIPR1 GLRX3 GLS2 GLYAT GMDS GNAQ GNB5 GOLGA1 GOLGA2 GP1BA GPR176 GPR22 GPX8
GRK5 GRPEL2 GSTCD GTF3C1 GTF3C2 GTF3C4 H2AC4 H2AC7 H2AC8 H6PD HACD1 HCCS HCFC2 HERC1 HIPK2 HK1 HMGB3 HNRNPAB HNRNPH1 HOOK1 HPCAL1 HPS5 HS3ST2 HSPA4 HYAL6P
IBA57 IBTK IDO2 IDUA IFNG IGF1 IGF2R IL12A IL12B IL21 IL33 IL4 IL6R ILK INHA INSIG1 INTS7 IP6K2 IPMK IPO4 ITGA11 ITGAE ITGAM ITGB5 ITPRID1
IZUMO1R JPH4 KANK1 KAT6B KCNA4 KCNH2 KCNJ3 KCNJ8 KCNMB1 KIAA1217 KIF3A KIF5B KIF9 KLHL11 KLHL22 KLHL26 KLHL29 KLHL6 KLK1 KMT2C KNOP1 KRABD3 KRT28 KRT33A KRT4
KRT81 KRT83 KRT86 KRTAP1-1 KRTAP1-3 KRTAP1-4 KRTAP1-5 KRTAP3-1 KTN1 LARP1 LAT LCN2 LCOR LGALS9 LGALS9B LGALS9C LGALSL LIN54 LINS1 LMBR1 LMO7 LOXL2 LRATD1 LRRC3 LRRC45
LRRC57 LRRC7 LRRC74B LRRK1 LRWD1 LSR LTBP1 LY6H LYPLAL1 LYRM2 LYRM7 M6PR MACROD2 MAFK MAGEB1 MAGEB16 MAGEB2 MAGEB4 MAGEB6 MAGEB6B MAGI1 MANEAL MAP2K6 MAPT MARK4
MAT2A MBD5 MBOAT2 MBTPS2 MC2R MCOLN3 MCPH1 MCTP2 MDN1 MEIG1 MEOX1 MFN1 MGAT4C MGAT4D MIER2 MINDY3 MIP MKRN3 MLEC MLLT3 MLST8 MMP16 MNDA MON1A MOV10
MPO MPRIP MROH2B MRPL13 MRPL16 MRPL38 MRPS25 MRPS30 MSANTD2 MSI1 MSI2 MSLNL MTCL2 MTERF2 MYH14 MYLK MYLK3 MYOM1 NAA10 NAPEPLD NCOR2 NCS1 NECAB1 NEUROD4 NEUROD6
NFAT5 NFATC1 NFIB NFS1 NFYB NKAIN3 NKX6-2 NOP14 NOP16 NPR1 NQO2 NR1D1 NRBP1 NSD2 NSD3 NT5C2 NT5DC3 NT5E NUBPL NUP160 NUPR1 OACYLP OAZ1 OPRL1 OPRM1
OPTC OR2A14 OR2AP1 OR2T29 OR2T4 OR2T5 OR4C15 OR4D1 OR51A7 OR5K3 OR5P2 OR5T1 OR5T3 OR7A10 OR7A17 OR7A2P OR8G1 OR8G5 OR8K3 OR9I1 ORMDL3 OTOA OXR1 P2RX6 P3H4
PACRGL PARG PARN PCDH20 PCDHAC1 PCDHGA7 PCDHGB4 PCP4 PDE4DIP PDGFC PDK3 PDLIM2 PDZRN4 PFN4 PGAP6 PHF20 PHF6 PHLDA1 PIAS4 PIGR PIGW PIK3C2B PIM2 PINK1 PIP
PIP4P1 PKIG PKN1 PKNOX1 PLA2G5 PLCL2 PLEC PLOD1 PLSCR1 PLXNA1 PLXNB1 PMEL PMPCA PNKD PNP POLR1B POM121 POM121B POM121C POMGNT2 POP4 PPFIBP2 PPM1A PPP2R3A PPP4R3B
PPP6R2 PRDM4 PRKAA2 PROM1 PRORP PRPF39 PRSS1 PRSS2 PRSS3 PRSS3P2 PRSS40A PRSS40B PRSS53 PSIP1 PSMD11 PSMD5 PTPRE PTPRK PTPRZ1 PTRH2 PYHIN1 RAB11A RAB2A RAB43 RAB7A
RABL3 RAD23A RADIL RADX RAI2 RALGPS2 RAPGEF1 RASSF8 RB1CC1 RBBP6 RBBP7 RBM11 RBM18 RBM34 RBM39 RECQL RECQL4 RESF1 RETREG3 RFC1 RGS17 RHOBTB3 RHOH RIC3 RIMS4
RIN1 RNF111 RNF146 RNF214 RNF44 RNF8 ROBO4 ROPN1 ROPN1B RORA RP1 RPAP2 RPE RPEL1 RPL9 RPS17 RPS19BP1 RPS21 RPS6KA5 RPSA RPSA2 RPUSD3 RRM2 RSPO1 RUBCNL
RWDD3 SAAL1 SAMD14 SAMSN1 SAT2 SAXO6 SCML2 SCN2A SCN4A SCN8A SECTM1 SEMA4D SEPHS2 SEPTIN2 SERPINA1 SERPINA3 SETD1A SF3A2 SGCA SGMS2 SGPP2 SH3GLB1 SH3YL1 SHISA5 SHOX2
SIGLEC1 SIGLEC24P SIGLECL1 SLC15A1 SLC16A10 SLC18A1 SLC1A4 SLC24A1 SLC24A2 SLC25A2 SLC25A24 SLC25A4 SLC25A44 SLC26A8 SLC32A1 SLC35A5 SLC35H1 SLC36A2 SLC4A5 SLC4A7 SLC6A2 SLC7A7 SLC7A8 SLC8A1 SLFN11
SLFN13 SLMAP SNAPC3 SNAPC5 SNF8 SNX2 SNX30 SOBP SORBS1 SORCS2 SOSTDC1 SOX5 SPACA3 SPINT2 SPOCK2 SPOP SPRED2 SPRY4 SRC SRM SRP54 SRRT SSBP1 SSBP3 ST8SIA2
ST8SIA6 STAB1 STAG1 STAU1 STK26 STMN3 STOML1 SUCLG2 SULT6B2P SUMO2 SUMO3 SUN3 SUN5 SUPT16H SUSD5 SUV39H1 SV2B SYCP3 SYT15 SYT15B TAF6 TARDBP TAX1BP3 TBC1D2B TBC1D9B
TBX1 TCP11L2 TERB1 TESK2 TFPI2 THBD THBS3 TIMM22 TIMM23 TIMM23B TIMP4 TKTL1 TLCD3B TLDC2 TLR3 TMED1 TMEM154 TMEM178B TMEM179B TMEM181 TMEM186 TMEM50B TMEM52B TMEM74 TMPRSS11D
TNK2 TNP1 TNRC6C TOMM40L TOMM70 TOPORSLP TPI1 TPRG1 TRAF3IP2 TRIM42 TRIM44 TRMT10C TSHR TSLP TSPAN8 TTC27 TTC9C TTK TTLL8 TTYH1 TUBA1A TUBA1B TUBAL3 TUBGCP5 TYSND1
TYW3 UBA7 UCP2 UGT1A10 UGT1A7 UGT1A8 UGT1A9 UNKL UQCRQ URI1 UROD USP27X USP44 USP45 USP48 UTP25 VAV1 VEGFC VINAC1P VMP1 VPS29 VSNL1 VSTM2L VSTM4 VWA3B
VWCE WAPL WDR41 WDR48 WDR81 WFDC1 WNT11 WWC2 XK YIPF6 ZBTB10 ZBTB14 ZBTB25 ZBTB45 ZDHHC7 ZFP90 ZKSCAN8 ZMYND19 ZNF136 ZNF184 ZNF274 ZNF318 ZNF333 ZNF385B ZNF408
ZNF410 ZNF513 ZNF655 ZNF768 ZNF821 ZNF880 ZRANB2 ZWILCH

Study: GSE42107
